Organism: Homo sapiens
Source: Enrichr library LINCS L1000 Chem Pert
Set type: genes differentially expressed after treatment with a drug or compound
Resource: https://clue.io/

Up-regulated or higher (23):
ABAT, ALDH2, AMDHD2, APBB2, CA2, DDIT4, FAM13A, FCGBP, FRY, IGF2BP3, MT1F, MTCL1, NFIL3, PCK1, PIK3C2B, PLBD1, SLC7A11, STC2, SUB1, TGFBI, TMT1A, USP6NL, XIST

Down-regulated or lower (28):
ADD3 IGFBP7 KRT19 GABRP LCN2 DCN NDRG2 KDM5D LBH FAS PRDX2 FOSL1 EIF1AY RPS4Y1 EHF RGS4 RARRES2 DDX3Y DDX39A HOXA10 TMEM158 CFLAR MMP7 CD69 JUN
SFRP4 S100A2 MAFF

Gene list: LJP006 MDAMB231 3H-AZD-7762-0.12
